Organism: Homo sapiens
Source: Enrichr library LINCS L1000 Chem Pert Consensus Sigs
Set type: genes differentially expressed after treatment with a drug or compound
Resource: https://maayanlab.cloud/sigcom-lincs/#/Download

Up-regulated or higher (243):
MSL2 GPM6A AMD1 NCAM1 ADGRL3 MAPK6 DHRS2 EDNRB MCM10 CDA CRTC3 HAS2 NES POLR2I MEX3D MRGBP RCAN1 POSTN B3GNT2 KIF20A SFMBT1 ATP1B3 PPID CNP PRF1
MATN2 DHRS11 KRT19 S100A8 ITGA6 SLC25A24 MMP2 TCAF1 HPS4 SORL1 YTHDF1 HOXA11 HACD1 MGP PSD3 A2M LGALS1 EGR2 BTBD3 FCER1G MYBL1 NFKBIE GCG ADAMTS5 TMEM131L
PVALB FABP7 ABHD17A OLFML2A CCL4 ECHS1 PLSCR3 FKBP1A ZNF580 ADAT1 CCL5 NKG7 PFKP CTSB LCN2 NPTX1 GALNT3 TUBB4B TGFB1 AXIN1 ENG NGRN MTUS1 CDH18 RPS6KC1
ARG2 PMP2 YES1 CERK FGB ZBTB24 APBB2 FADD SMTN UBE2K MLXIP PTCH1 SRP72 ZFP36L1 PRC1 GBP1 PAEP PACSIN3 EDF1 CKB UGT8 MPPED2 IQGAP2 ICE1 TDRD7
PPAT ACTC1 LAMB1 APOLD1 LRIG1 MAGEA3 CHMP6 KDR MXRA7 SMAD7 SCARB2 ESR1 AFP SLC39A6 PRKCH HDDC2 DEPDC1 MYC MARCKS TMEM158 LMNB1 ESM1 CDKN2C PDE8B PCNA
LUM KIF2A ARPP19 EMX2 PIP4K2A ABCG2 PCGF2 MTDH GSDME CRYBG1 SNRNP25 CTPS1 MRFAP1L1 CA12 OLFM4 GPRC5B TTF1 DDX21 MYRF HSD11B2 SP3 STUB1 PPFIBP1 SERINC5 LMNB2
TGIF1 CHSY1 YWHAB PFKFB3 PDE9A COL3A1 TLE1 MARCKSL1 PEX11A NOP56 CIB1 PCP4 DUOX2 S100B CEACAM8 SPRY1 GNAS NR2F1 ALDH1A2 CHD7 NUP62 RAP2C AIM2 NTAN1 EIF5
ZIC1 ZDHHC6 CASP10 CEP55 SDC2 MRPL46 ITGA5 TPM4 PFN2 GNLY NDRG1 UBE2N BLM SOX10 MAN2A1 NRN1 SLC2A1 EPB41L4B MMP8 PGAM1 TBC1D16 GRIA2 PKM CNDP2 NELL2
CTSZ RCN2 SNX5 BRINP3 ALOX5AP FPGS CDC50A PIN1 RGS4 IMP3 PLP1 CCNA2 SFRP1 WDR6 NELFB CDC20 GPATCH8 GPM6B YWHAH HOXB7 VOPP1 CST7 TYMS PTPRA GINS1
TLK2 GNPTAB KRT17 HLA-F EGLN3 SENP6 CD93 ENO2 COL5A1 FGG TMPRSS2 PACS2 TTC3 MMP11 PSRC1 BRD7 UBA6 PODXL

Down-regulated or lower (245):
ABCC4, ACKR1, ACOX2, ACSL3, ADH1B, ADI1, ADIRF, ADRA2A, AGR2, AGTR1, AKR1C1, AKR1C2, AKR1C3, ALCAM, ALDH1A1, ALDH2, ALDH3A1, ANK2, ANXA1, AOX1, APOD, AQP1, AQP3, BAD, BEX3,
C1R, CACNA2D2, CALML3, CCL19, CCL21, CCN2, CCN5, CCNL2, CD302, CD36, CD40, CD52, CD55, CD59, CDC25B, CEACAM5, CEACAM6, CEP57, CFB, CFD, CFH, CHAC1, CHI3L1, CHP1, CHRDL1,
CILP, CITED2, CLDN10, CLEC3B, CLU, COL16A1, COL5A2, COMP, COMT, COX7B, CPA3, CRABP1, CRCT1, CREB3L1, CRELD2, CRIP2, CST1, CST3, CTSC, CXADR, CXCL1, CXCL12, CXCL14, CXCL6, CXCR2,
CYB5R1, CYCS, CYP4B1, CYP4F3, DCLK1, DCN, DDIT3, DECR1, DEPP1, DHCR24, DKK3, DLK1, DNAJA3, DNAJC6, DNALI1, DUSP1, DYNC2LI1, EFEMP1, EFHD1, EIF5A, ELOVL4, EPHX1, EREG, FABP4, FABP5,
FADS1, FADS2, FBLN2, FBLN5, FCER1A, FGFR1, FGFR3, FHL1, FKBP2, FMOD, FOSB, FRY, FST, FXYD3, FZD6, GAS6, GATA3, GEM, GGH, GLUL, GNG11, GPX2, GPX3, GREM1, GTPBP8,
GULP1, HAL, HAT1, HMGA1, HMGCS1, HSPA6, HSPH1, ID4, IFI27, IFI6, IFITM1, IGFBP4, IGFBP6, IKZF1, IL1R1, IL7R, IRS2, ISG15, ISYNA1, ITGBL1, JCHAIN, KCNJ15, KDM5D, KRT23, KRT6B,
KRT7, LEPROT, LMCD1, LTBP1, LTBP3, LYPD3, MCOLN1, MCTP1, ME1, MEST, MFAP4, MLF1, MLPH, MMP3, MPO, MS4A1, MT1E, MUC5B, NEBL, NEU1, NPIPB3, NUP210, OAS1, OXTR, P4HTM,
PAPSS2, PBX3, PBXIP1, PELI1, PERP, PFKM, PGD, PLCB4, PLD3, PLEKHM1, POLR2L, PPL, PREPL, PRPF40A, PSAT1, PTPRN2, RND3, ROBO1, RPS4Y1, RRP12, RTN2, RTN3, S100A14, S100P, SAT1,
SCAND1, SCGB1A1, SCGB2A1, SDC1, SDCBP, SERPINA3, SERPINB7, SERPINE2, SERPINF1, SH2B2, SLC12A2, SLC22A4, SLURP1, SPAG1, SPAG16, SRPK1, SYBU, TAGLN2, TBX3, TCEAL9, TCF7, TFF3, TFPI, TFPI2, TGFBI,
THBD, THBS3, THBS4, TLR4, TMEM41B, TNNT1, TOB1, TOX3, TPPP3, TRIM22, TRPS1, TSC22D3, TSPAN4, TUBA1A, TXNDC9, TXNIP, UCHL1, YPEL5, ZMYM2, ZNF586

Gene list: Homatropine
